Organism: Homo sapiens
Source: Harmonizome dataset NIBR DRUG-seq U2OS MoA Box Gene Expression Profiles
Set type: drug perturbation
Association: gene-drug perturbation associations by differential expression of gene following drug perturbation
Measurement: gene expression by RNA-seq

Increased expression (66):
- RPLP1 (ribosomal protein lateral stalk subunit P1)
- CD59 (CD59 molecule (CD59 blood group))
- COX8A (cytochrome c oxidase subunit 8A)
- RPS29 (ribosomal protein S29)
- BOLA2B (bolA family member 2B)
- RPL18 (ribosomal protein L18)
- RPS11 (ribosomal protein S11)
- MTLN (mitoregulin)
- RPS14 (ribosomal protein S14)
- RPL18A (ribosomal protein L18a)
- RPL36 (ribosomal protein L36)
- RPS21 (ribosomal protein S21)
- RPS19 (ribosomal protein S19)
- RPL38 (ribosomal protein L38)
- ROMO1 (reactive oxygen species modulator 1)
- CCNI (cyclin I)
- C19orf33 (chromosome 19 open reading frame 33)
- SSNA1 (SS nuclear autoantigen 1)
- RPL35 (ribosomal protein L35)
- MZT2B (mitotic spindle organizing protein 2B)
- DTYMK (deoxythymidylate kinase)
- OST4 (oligosaccharyltransferase complex subunit 4, non-catalytic)
- MICOS13 (mitochondrial contact site and cristae organizing system subunit 13)
- FOXP1 (forkhead box P1)
- MRPL13 (mitochondrial ribosomal protein L13)
- HMGA1 (high mobility group AT-hook 1)
- TNFRSF12A (TNF receptor superfamily member 12A)
- TIMM17B (translocase of inner mitochondrial membrane 17B)
- SNRPB (small nuclear ribonucleoprotein polypeptides B and B1)
- MCRIP1 (MAPK regulated corepressor interacting protein 1)
- GUK1 (guanylate kinase 1)
- ATOX1 (antioxidant 1 copper chaperone)
- SLC52A2 (solute carrier family 52 member 2)
- NDUFA9 (NADH:ubiquinone oxidoreductase subunit A9)
- MYL6 (myosin light chain 6)
- SCAND1 (SCAN domain containing 1)
- NTMT1 (N-terminal Xaa-Pro-Lys N-methyltransferase 1)
- COX6B1 (cytochrome c oxidase subunit 6B1)
- SELENOM (selenoprotein M)
- FUOM (fucose mutarotase)
- RPS18 (ribosomal protein S18)
- CISD3 (CDGSH iron sulfur domain 3)
- FIS1 (fission, mitochondrial 1)
- PHPT1 (phosphohistidine phosphatase 1)
- RPL28 (ribosomal protein L28)
- RPL41 (ribosomal protein L41)
- NHP2 (NHP2 ribonucleoprotein)
- KCNN4 (potassium calcium-activated channel subfamily N member 4)
- FKBP2 (FKBP prolyl isomerase 2)
- KRT80 (keratin 80)
- LOC112694756 (uncharaterized LOC112694756)
- RPS10 (ribosomal protein S10)
- RPL35A (ribosomal protein L35a)
- COMMD4 (COMM domain containing 4)
- MDH2 (malate dehydrogenase 2)
- RPS15 (ribosomal protein S15)
- MGST2 (microsomal glutathione S-transferase 2)
- RPLP2 (ribosomal protein lateral stalk subunit P2)
- BOP1 (BOP1 ribosomal biogenesis factor)
- RPS5 (ribosomal protein S5)
- MRPL41 (mitochondrial ribosomal protein L41)
- PIH1D1 (PIH1 domain containing 1)
- ALKBH7 (alkB homolog 7, RNA demethylase)
- LAMTOR4 (late endosomal/lysosomal adaptor, MAPK and MTOR activator 4)
- RPS27 (ribosomal protein S27)
- TIMM13 (translocase of inner mitochondrial membrane 13)

Decreased expression (11):
- LRRC37B (leucine rich repeat containing 37B)
- ARPC5 (actin related protein 2/3 complex subunit 5)
- NFKBIA (NFKB inhibitor alpha)
- EXOC4 (exocyst complex component 4)
- CHMP7 (charged multivesicular body protein 7)
- RPS4X (ribosomal protein S4 X-linked)
- TPGS2 (tubulin polyglutamylase complex subunit 2)
- KLF6 (KLF transcription factor 6)
- EI24 (EI24 autophagy associated transmembrane protein)
- PLCXD1 (phosphatidylinositol specific phospholipase C X domain containing 1)
- WTAP (WT1 associated protein)

Gene set: BC-36-PL31_0.1uM
Dose=0.1uM, Idelalisib, lipid kinase inhibitor;Phosphatidylinositol 3-Kinase delta (PI3Kdelta) Inhibitors targeting PIK3CD (Novartis, 11625818)
Link: https://pubchem.ncbi.nlm.nih.gov/compound/11625818
